Organism: Homo sapiens
Source: Harmonizome dataset LINCS L1000 CMAP CRISPR Knockout Consensus Signatures
Set type: gene perturbation
Association: gene-gene associations by differential expression of gene A following perturbation of gene B
Measurement: gene expression by L1000 assay

Increased expression (249):
SPRED2, CD40, DNAJA3, RRAGA, GPC3, XIC, ARNT2, MTUS1, MAGEA3, SSBP2, TNS3, RGS13, PDZD2, HPGD, EMP1, FGFR1, SETD5, ADIPOR2, IGSF3, SLIT2, TIMP3, KANK2, ALB, AKR1B10, H1-0,
SPRY1, GAPDH, IFI44L, RFTN1, KANK1, PMP22, PAN2, CALML5, DEPP1, COPA, DYNLL1, TFPI, BCAT1, BTBD3, LAMA4, POSTN, MGLL, MEOX2, GBP1, DNAJA1, GBA1LP, SPARCL1, SRSF1, MET, CXCL10,
KRT13, SOX11, TAGLN2, BCL6, FGG, TNFSF4, KIF20A, LOXL1, TMEM100, LY6D, GARS1, IFI27, TCF12, TCTA, PGC, HOPX, IGF2BP3, EIF4G1, SERPINB3, UBA1, SPTBN1, SEC14L1, CD34, PSG5, TWIST1,
DHRS2, SCEL, MMP2, TRIO, CP, COL4A2, COL15A1, PXDN, NPIPA1, ZBTB35, ZNF281, TENT4A, CNN3, APOC3, S100A2, MN1, NRN1, MELK, ADGRL2, EGFL6, MBOAT7, NKTR, LOX, ADH1B, ORC1,
MAGEA12, CD164, DGKD, CLTA, GNAI1, UBE2I, PNN, AIM2, AHCYL1, CDK5RAP3, BCHE, SHOX2, MAGEA4, C1QA, BMAL2, PRKD3, TAOK3, CD99, KPNB1, MAGEA11, RGCC, DROSHA, SPRY4, LIMCH1, WDR1,
EHD3, PSCA, SOBP, ETV5, APOB, ETS2, GLUL, USP34, XPC, SERPINB4, ZC3H11A, ADAR, ISLR, MECOM, PCDH17, FGA, ZNHIT6, PACSIN2, CCDC86, TRIB3, MYO5C, FZD6, DMD, RBPMS, GPR87,
AGR2, NEAT1, MFAP4, NSFL1C, TMEM204, NBPF10, PRDX1, BCAP31, VCP, BST2, ANXA10, PLXNB2, ADAMTSL3, PLCB1, IFI44, CCT3, SYT17, TULP3, CPD, MAP3K7CL, FOXE1, JAK1, TIMP1, APLP2, LIMA1,
CSRP3, ANO1, AADAC, SPRR1B, TCF4, RET, HEY1, NLRP2, KDM6A, CDH5, DKK1, PON3, ZEB1, FBN1, PSD3, OSMR, ATF4, SNRPB, ASAP1, NNT, AKAP12, DLG1, FOXD1, SULT1C2, ATP1A1,
PRSS12, GOLGB1, ARHGAP29, YTHDF1, GGA1, ABLIM1, CLDN18, USP11, NIPBL, RPS6KA3, GCH1, DAPK1, SASH1, DDR2, EXOC7, VGLL3, NPC1, C1S, HMGCS1, ROBO1, PAPSS1, MOXD1, RALBP1, CTNNA1, REV3L,
OLFML2A, PPP4R1, LGALS3BP, EZR, RANBP2, TFF2, FABP4, MSX1, LAMP3, PEG10, PKD1P1, BEX1, RUBCN, CLK2, SGCE, CERS4, IRS2, MX1, ADGRF5, LAMC1, GANAB, FANCL, RBM5, IRS1

Decreased expression (250):
RPS4Y1, LCN2, LTF, OLFM4, EVI2A, JCHAIN, MAP7, PDCD4, HTRA1, LSM5, TXNDC9, LXN, PDZK1IP1, CLDN3, CXCL12, S100A9, AOC1, ESR1, CYBA, FST, AKAP8, WDR7, SELENBP1, FCN1, DHRS9,
CYTIP, S100A8, LEFTY1, ASRGL1, THBS1, PADI2, DACH1, ATP6V1D, PLK1, FCGR2B, KLRB1, TIMM22, CXCL8, CDH1, SNCA, BAMBI, RNASE6, STEAP1, CXCL1, S100A12, FYB1, IKZF1, PRKACB, ALOX5, SRGN,
CASP10, RRS1, STXBP2, QPRT, FRZB, PITX3, PPBP, ZG16, DLK1, H2AC6, CYBB, GALNT3, PYCARD, ADIRF, TENT5C, HBD, CD48, RNASE2, FPR1, IPO13, RGS10, CLC, ADD3, DNAJB9, IL7R,
IFITM1, SLC44A4, RPA3, PRKAR2B, CXCL14, PTK2B, WFDC1, CCR2, RGS4, TECR, MAN1C1, MAP2K6, GALNT1, P2RX5, GCA, FCER1A, CAPG, TSPAN1, SLC47A1, ANXA1, PEG3, TARP, MMP8, CSGALNACT1, HLA-DQA1,
BPI, CDKN1B, TCEAL1, LST1, DEFA4, GSTO1, CAPN3, TSNAX, NPY, MT1F, ZFAND1, CRABP1, CEACAM8, CMC2, MUC2, CD177, CALB1, ECI2, CFB, CRYM, EEF1E1, LYPLA1, GZMK, CAPZA2, RCAN1,
ACSM3, CKS2, AIF1, HSD11B2, EIF1AY, SPCS3, MT1X, RARRES1, PF4, LY86, PLBD1, TMEM14B, TRAPPC2L, MNDA, SLC46A3, AREG, KLK6, GSTM3, ZFP36L2, NOX1, COXFA4, VAMP8, SAMSN1, PBLD, TOB1,
ID4, ITGAM, LSM2, SLA, TSPO, SLIRP, CD3D, EGR3, MAF, MYB, CEACAM1, ENC1, GUCY2C, BIN1, VWA5A, IL18RAP, ANO10, UPP1, VAV3, RPS27L, TACSTD2, TRIM8, CD37, CST7, MYO1F,
CD2, PIK3CB, PSTPIP2, CXCL3, AKAP7, TST, YPEL5, BTK, C1orf54, UROD, MBL2, PRG2, TNNT1, DEPTOR, SIRT5, GPM6B, ZNF329, CAMP, HBZ, S100A6, SERPINI1, COX7B, PLAAT4, TPSAB1, WASHC3,
NUDT4, BBOX1, ICA1, EPCAM, DPEP1, GLUD1, TRPS1, RNF167, PUF60, MRPS33, UQCRH, CHD7, CLCA1, TFF1, CLEC4A, MICB, PHYH, SEC11A, HERPUD1, ZNF586, GGCT, GPR183, PCP4, ADAP1, BBLN,
SKAP2, GLYAT, GNG7, SLC26A3, ACP3, ALAS2, MYCL, AKR7A2, SELPLG, CCL5, SLC39A4, ZNF91, EAPP, GALC, SNRPG, FAM171A1, KLRK1, ACP5, SVIL, MAMLD1, UQCRB, PTGER2, EAF2, SHTN1, CXCR4

Gene list: PUM3
pumilio RNA binding family member 3 (NCBI Entrez Gene Database, 9933)
Link: https://ncbi.nlm.nih.gov/gene/9933
